SARS-CoV MA15_Day4-C57BL-6_None_GSE40824
Homo sapiens, Harmonizome dataset GEO Signatures of Differentially Expressed Genes for Viral Infections

Study: GSE40824
Link: http://www.ncbi.nlm.nih.gov/geo/query/acc.cgi?acc=GSE40824
Set type: virus perturbation
Association: gene-virus associations by differential expression of gene following viral infection
Measurement: gene expression by microarray

Increased expression (299):
GBP4 MRPS7 IFIT1B CHID1 CXCL16 SEMA4C LRRC25 IL18BP SOCS1 PDPN HSPBAP1 LY6E CXCL10 IQCJ USP18 SLC16A10 EIF1AD IFIT3 RNF213 S100A6 GOSR2 B2M HINFP AOAH CCL2
USP25 MGP NUDT17 SHISA5 NAA25 SLC29A3 MLKL SPRYD7 PARP3 SH2D1A SEC13 PADI2 OAS3 BOP1 PIGG H2BC10 H2BC12 LGALS3BP CD274 CTPS1 SAXO6 CKB ATF3 SLC37A2 STAT2
BATF2 SIGLEC1 OAS1 POPDC3 CFB FJX1 HLA-A TRIB1 EMP1 B4GALT6 SIRPA DHX58 IFI16 HEATR1 TWF1 YIF1A HPX LCP2 ST14 BID SRD5A1 ENTPD7 LILRB3 PSEN1 APOBEC3B
LOXL1 LACC1 PSME1 POFUT1 HOXD13 PPP1R2 IL6 CYP2R1 LANCL2 TMEM176A ACOT8 ATP8B3 THOP1 SAP30 TREM2 CALHM6 TEN1 IRF9 PRELID1 TARBP2 NTS UBE2L6 CCNYL1 DNAJC18 RNF41
DDA1 IFIH1 PSMC5 RIGI SKAP2 SGPL1 HLA-G RTP4 NHEJ1 RAP1B TGFBI RANGAP1 SMAP2 GRK2 TWF2 MAGEE2 CACYBP DDX41 PRKRIP1 FCGR1A PTPRE PTGES2 CHCHD4 IFI44 DDR1
ARID5A ESYT1 DPYSL3 PARP12 NRCAM PDCD1 HERC6 CYSLTR2 PLCG2 H2BC15 EXTL3 RIPK1 CD86 NCSTN HBEGF SNX10 CABP4 SLC22A2 DIAPH3 FIZ1 LGALS9B C1QA IRF5 ITGA3 NAMPT
TSLIG1 CAMK1 RNF19B IRF7 C1orf198 TNIP2 BMAL1 CCDC22 DDX60 EIF4E2 TMCO4 NHLRC3 ARMC10 PSMC4 RAC1 AP1G1 ERI1 CD14 FUOM XAF1 TBCD ARSI EYA2 EPSTI1 CASP7
MRPL42 ZRSR2 RAB8B PHF5A C1QC SRSF9 TOMM40 NLRP12 TSPAN5 PLIN2 HCK SCARB2 TDRD7 ZFP90 FAM111A CBL ACBD6 OGFR USP10 IL33 STN1 EIF2B4 TREX1 CCNF EMC10
POP7 LRCH4 GALNS APIP FXYD4 P4HB PLAUR GPSM3 UBA7 RHOC ITGB1BP1 C9orf72 TP53BP1 GNB1 ISG20 COL6A2 ITGAV OSTM1 SLC22A16 GBA1 EIF2AK2 UBE2F MTPN ADGRE1 ATF7IP2
THBS2 AARS1 CDH11 URM1 DISC1 UMPS KIF17 PNPT1 CLEC5A CIAO3 POLL ETV6 CRYBG1 TOR1AIP1 CSF1R AMDHD2 TNFAIP2 GRB10 DHRS1 CAPN12 UBE2L3 THEMIS2 MRPS12 KPNA6 CMPK2
IFIT1 RTN4 DIPK1A LACTB CARHSP1 B4GALNT1 CREB3 CAMK1D TIFA STX18 EFHD2 RPN1 SEPTIN12 GPS2 ZC3HAV1 SSNA1 SLC27A3 COX19 OAS2 TEP1 PSME3IP1 SPATS2L ADAR RILPL2 IGF2R
NHERF1 ANKFY1 TUFM HEMK2 PSMD14 VCAM1 IFITM3 SMOX SACK1H RIOK3 MAPK1IP1L AUH RSL24D1 TMEM179B C6orf47 DPAGT1 SLC38A10 SNAP23 NKTR PELP1 SRPK1 CPEB4 IER5 EIF6

Decreased expression (300):
YY1, MCEE, DUSP26, H2BC11, FLVCR1, CD207, TYW2, DEGS1, TRAPPC6B, C12orf56, SNRNP48, UBE2H, ZNF704, MT-ND4L, DNAJC19, TMEM97, FERMT2, TSN, CEBPG, PDS5B, PXMP2, PKP4, NSMAF, TMEM178A, ATG14,
UQCRC2, SYNJ2BP, SLC25A36, ZNF385B, PIK3CA, KLHL22, SLCO5A1, BLTP3B, NEU2, ING2, CA8, PMM1, VSIG2, H2AZ2, MET, SEC63, KLHL38, ZNF35, STRBP, HTR1B, APPL1, MBNL2, ARRDC3, DRAM1, C1orf21,
LRATD2, MTHFD1, KRR1, NDUFB5, RPRM, BPGM, RPS20, UVRAG, FAM162A, PYROXD1, PLAAT3, CPNE5, KLHL13, PPHLN1, UBA5, SFTPB, PPM1M, SNRK, COMMD2, ANG, GIN1, ABCC3, CLEC4G, MEOX1, MAN2C1,
SBF2, CYB5B, PRKACB, LOC100129361, PABPN1, TSC22D1, RBM4B, MLC1, ALAS2, TBC1D30, DEPTOR, NUDT7, PCDH19, NDUFS7, PELO, TNRC6A, FABP1, MED31, MFSD6L, ANTXR1, MEIS2, SOCS2, DCAF12, TXNRD3, SF3B1,
TIGD2, GATAD2B, BEX4, STK38, SLC38A4, DDHD2, SHROOM2, ADAMTS5, TMEM50B, CCDC127, EIF3A, ARID4A, PLEKHA5, ZBTB22, ZNF267, LDB2, RAD23B, HSD17B4, CAB39L, AGAP1, CCNQ, MFAP1, UNC50, PDE7A, FRAT1,
ZNF764, SVIL, NDFIP2, MNS1, FIBP, DMAC2, PITPNB, TRIM37, AASS, WDR6, ZNF407, JAK1, PRSS36, DHRS7, MIGA1, INSIG1, DIABLO, ATP5F1A, NIPAL1, TEX11, ZNF212, NFIA, FAT1, ING3, HERC3,
CGRRF1, SYT5, TFCP2L1, NAPB, PAIP2, ANGEL2, CSNK1G2, RBM5, ARID1B, PLEKHH3, NOP10, CBX7, PIGP, RTKN, GRK4, MAPK9, PSTK, ACTL6A, OXCT1, THUMPD1, BAZ2B, N4BP2, PPID, RRAGD, SYN3,
REEP5, CSTF2T, MOB1B, SLC12A2, FAM43A, ETFA, EBPL, SNCA, ELFN1, SSBP3, STXBP3, PLOD2, BIRC6, SRSF3, ANGPT2, CD74, DBNDD1, MLH3, UBLCP1, RNF145, ZBTB43, SLC34A2, FRMD4A, DDX46, CCDC85A,
OSGEP, MED4, DRP2, MACROD1, KANSL2, TMEM163, FKBP15, GALNT13, ITGA1, PPP1CB, GPATCH8, BOD1L1, KAZALD1, SLC16A2, NTF4, TP53INP1, FHIP1B, DCXR, NKX2-2, GPX2, GRIN3A, PDGFA, CDC40, C9orf152, DUSP4,
HIP1, KIFBP, TENT5C, MACO1, LPCAT1, SNX29, TMX4, SRGAP3, AGFG2, IMP3, DDX50, ZC3H6, STRN3, WDR59, TRMO, CEBPA, PCCB, PRDM11, SOD1, DGKD, ZNF664, DEPP1, SORD, MRM1, CDKL1,
MFHAS1, CASP6, PDE5A, IFT38, HEPACAM2, NYX, RDX, EMC7, ZNF329, THRB, SFT2D3, RPRD2, LARP4B, PLCE1, CHPT1, CCDC150, ACADL, CDK11A, CMKLR1, AZGP1, ACOT7, PCMTD2, GLRX5, LMCD1, TBC1D23,
CDPF1, SLC12A6, CCNT2, RMND5A, LYSMD3, LPGAT1, CRIM1, RPL27A, EIF4G3, PRUNE1, MKRN1, PTPN11, TFB2M, BEND5, GABRP, SLC25A11, CLEC4M, SLC38A2, GLCCI1, FSCN2, BEX1, RHEBL1, RAB14, CD2AP, POLB
